Organism: Homo sapiens
Source: Enrichr library LINCS L1000 Chem Pert
Set type: genes differentially expressed after treatment with a drug or compound
Resource: https://clue.io/

Up-regulated or higher (67):
CORO1A, CEP72, APBB2, ARHGEF3, DOCK6, ADH5, SOS2, SKIC2, DKK3, CBLL1, ARFIP1, CDH10, HDGFL3, APOE, EIF5A, PDE4DIP, ME2, MNAT1, ATF7IP, PLS1, DHRS7, APPBP2, BUB1, RFX5, FBXO11,
CTDSP1, GABBR1, ADAM28, BABAM2, DARS1, ANKRA2, MOG, BCLAF1, GCAT, MPC2, CFH, PIGB, NOSIP, IDUA, C6orf47, CTDP1, BLCAP, DPM2, CAPRIN1, ADCYAP1, ALG12, CTBP2, CLEC16A, ARHGAP32, CAPN10,
BCL6, COL4A3, ERG, CCDC144A, HLF, ATXN2L, C2, CHRNA4, JPT2, EGFR, DNMT3L, GNL2, SMARCA4, CCR1, OLFML2B, GNB5, DYNLL1

Down-regulated or lower (37):
CACNG2, ADSL, EPS8, REEP5, IL16, DPF2, MBNL1, DENR, MAPRE3, ADRB2, FOLH1, C6orf62, AKT1, BCL6, ZNF862, ENDOU, CNOT4, TGFBR2, CDHR5, TPD52L2, SPTAN1, HNRNPL, FXYD7, SMNDC1, DCAF11,
PSMG1, CETN3, CDKN2D, HGF, TGM1, ZNF821, SHB, GFPT1, CAPG, FAM234B, ARF6, GUCY1A2

Set: CPC014 VCAP 24H-s1176-10.0
